Gene set: BRD-K29143967_-666_HEPG2_6.0_h_10.0_um
Species: Homo sapiens
Database: Harmonizome dataset LINCS L1000 CMAP Signatures of Differentially Expressed Genes for Small Molecules
Set type: small molecule perturbation
Association: gene-small molecule associations by differential expression of gene following small molecule perturbation
Measurement: gene expression by L1000 assay

Increased expression (28):
- TMEM35A (transmembrane protein 35A)
- LRRC17 (leucine rich repeat containing 17)
- BLNK (B cell linker)
- RTN1 (reticulon 1)
- MEIS2 (Meis homeobox 2)
- TGFA (transforming growth factor alpha)
- SCGB1D2 (secretoglobin family 1D member 2)
- MTMR11 (myotubularin related protein 11)
- CSTA (cystatin A)
- S100A8 (S100 calcium binding protein A8)
- BCHE (butyrylcholinesterase)
- NR1H2 (nuclear receptor subfamily 1 group H member 2)
- IDO1 (indoleamine 2,3-dioxygenase 1)
- TNFSF10 (TNF superfamily member 10)
- ALDH2 (aldehyde dehydrogenase 2 family member)
- VEGFA (vascular endothelial growth factor A)
- LPAR6 (lysophosphatidic acid receptor 6)
- 1060P11.3
- IGFBP5 (insulin like growth factor binding protein 5)
- SCN3A (sodium voltage-gated channel alpha subunit 3)
- VTCN1 (V-set domain containing T cell activation inhibitor 1)
- SCGB2A1 (secretoglobin family 2A member 1)
- CD74 (CD74 molecule)
- CCR2 (C-C motif chemokine receptor 2)
- E2F2 (E2F transcription factor 2)
- TRD (T cell receptor delta locus)
- XIST (X inactive specific transcript)
- HOXB2 (homeobox B2)

Decreased expression (38):
AP1S2, ASS1, BASP1, C6orf62, CDH2, CXCL1, CYBA, DICER1, EIF4B, FOLR1, GAS1, GOLGA8A, HEXIM1, HIPK1, ICAM3, IL6ST, LYPLA1, MAP7, MBP, MRPS30, NRIP1, OXA1L, PDK3, PROS1, PTP4A2,
QPRT, RCHY1, RPS11, RPS27L, SF1, SLC19A2, SPRY2, SRPX, SYNJ2, TBC1D4, TGFBR2, THBS1, TSPAN3
